Gene list: Individual Rbm17 U2Surp Cherp GSE107648 3
Species: Homo sapiens
Database: Enrichr library RNAseq Automatic GEO Signatures Human
Study: GSE107648
Set type: genes differentially expressed between conditions of a GEO RNA-seq study

Up-regulated or higher (250):
AAMP, AARS1, ABL1, ABLIM3, AC005682.6, AC010547.9, AC024592.12, ACAP2, ACR, ACTR3, ADSL, AHCY, AKNA, ALKBH3, ANAPC16, ARHGAP4, ARHGEF2, ARRDC3, ARRDC4, ASH2L, ASNS, ASNSP1, ASS1, ATF5, ATG3,
ATP2A1, BCL2L1, BLOC1S5, BLVRB, BSN, BTNL10P, C20orf202, C5orf22, C8orf33, CAMKK1, CASC3, CASQ2, CDC42EP2, CEBPG, CENPH, CHD2, CHLSN, CLIP1, CNIH3, COA7, COMMD3-BMI1, COPZ1, CREM, CSNK1A1, CTSZ,
CUTC, CWC27, CYBB, CYP2C8, DAP, DARS2, DCTN5, DDIT3, DDX19B, DDX59, DENR, DEPTOR, DHFRP1, DHRS2, DMGDH, DNAJA4, DPH5, DSCAML1, E2F2, ECI1, EIF3D, EIF3EP1, EIF4EBP1, ENOPH1, ENOX2,
EPS8, ETFB, F8, FAAH, FAM86EP, FEM1B, FIP1L1, FKBP5, FTH1, FYN, G0S2, GCC1, GFPT1, GIN1, GNG4, GPATCH2, GTF3A, H1-0, HACL1, HAO2, HCG27, HDAC2, HNRNPR, HSPA9, IMPACT,
IQCH, IRF4, KARS1, KIFAP3, KLF10, KLF11, KLHL12, KRT8, LARS1, LEFTY1, LHPP, LRRC37A9P, LTBP2, LZIC, MAGOHB, MARS1, MCM2, MCRIP1, MDK, METTL6, MINAR1, MMADHC, MMP21, MRAS, MRM2,
MRPL2, MRPL21, MRPL47, MRPL58, MRPS10, MRPS9, MSANTD1, MTCL3, NFU1, NIBAN1, NLN, NOL7, NR1D2, NT5E, NUMBL, NUPR1, ODC1, OLA1, OTUD7B, PARVG, PBK, PCLO, PDCD2L, PHGDH, PIP5KL1,
PKD1L1, PMF1-BGLAP, PNPLA4, POGK, POLB, POLE3, POU2F2, PPIL1, PPP1R3B, PPP2R3C, PRDM4, PRIM1, PRKAR2A, PSKH1, PSMC2, PSMC4, PTBP3, PTGDR2, PUSL1, QNG1, R3HDM2, RAB10, RAB3IL1, RAD51, RAD51D,
RASA4, RASA4B, RBBP8, RBM10, RBM3, RCOR2, RGS5, RIMS3, RIOX2, RNASEH1, RNASEH2A, RNF187, RP11-153M3.1, RP11-446E24.4, RP11-577H5.5, RP13-582O9.6, RPL12, RPS12, RPSA, RPSAP41, RSL24D1, S100A11, SARS1, SGK2, SHC1,
SHMT2, SIGLEC1, SIPA1L2, SLC16A3, SNHG32, SNRPC, SPECC1L, SPIN4, SRMS, SRRD, SSBP1, STK40, STOML2, STXBP6, SZRD1, TANGO6, TATDN1, TCEA1, TCP10L, TFAP2E, THBS4, THOC5, TIGD6, TINCR, TIPIN,
TKTL1, TMEM79, TMSB4X, TNXB, TRIB3, TRNAU1AP, TSNAX, TUBGCP3, TXNIP, UBA7, UBE2T, USP6NL, VAPB, VPS36, WARS1, WDR31, XAB2, XTBD1, YARS1, ZC3H12B, ZNF185, ZNF25, ZNF627, ZNF76, ZSCAN32

Down-regulated or lower (250):
CLSTN2, BTN3A2, PLAT, NID2, ANTXR1, B4GALNT1, ADGRG6, METTL3, SLC45A3, CD46, MCOLN3, SLC6A6, EFNB3, POGLUT1, CERCAM, FAT3, FGFR2, SLC1A5, SLC37A4, CFAP119, RSRC2, SEL1L3, RP11-159D12.5, CPVL, MDGA1,
GPR50, JKAMP, TMEM132A, PBXIP1, RNPC3, RNF149, PCED1A, KIFC2, MACO1, MC1R, SLC16A10, ZBED6, TIMP3, CSPG5, SLC16A1, SLC19A1, UNC93B1, TMEM138, MT-ND4L, PTK7, RSRP1, CXCR4, COL18A1, TMEM129, COL6A1,
DOK3, QRFPR, TENM4, LAMTOR1, LUC7L, HSP90B1, MT-CO1, SLC1A1, ZDHHC24, FN1, XRCC6P1, ERAP1, MTCO1P12, PTPRM, SLC38A12, FAHD2B, SPRYD4, CNPY4, LSR, EFNA3, PKD2, ADAMTS1, SLC33A2, NPTX1, SCD5,
SQLE, CNNM3, LEAP2, FAM229A, GPM6B, SCARB1, SLC44A2, FGFR3, IGF1R, LRP2, LBH, GOLGA4, COLEC12, ABCA2, IP6K2, VAMP1, TAP1, MTRNR2L11, NRN1, GNS, AASS, SLC16A13, DHRS3, IGSF8, CH507-9B2.3,
LUC7L3, MFGE8, ARC, SLC41A1, SLC20A1, ERAP2, U2SURP, PPT2, GLB1, EIF4A2, SCRN2, ATP7B, CERK, TTYH3, LPCAT1, COL4A2, ZNF711, SKP2, PLOD3, MATCAP1, ANGEL1, MOGS, F11R, DERL3, GPHRB,
CELSR2, SCN5A, HLA-A, TSSK3, DHRS11, NPTX2, DAGLB, CEMIP2, EME2, PGD, INTS6L, CLU, CREBZF, SLC2A12, WDR27, SERPINE2, MAGED4B, RBM25, SLCO4A1, LAMA1, SUGP2, PIGO, SRPK3, TMEM245, NOTCH3,
SLC9A5, PLXNB1, ADAMTS9, XYLT2, AGRN, PRSS30P, CNPY3, MBOAT7, CCDC14, SLCO5A1, TTC14, SCN9A, TAPBP, SLC9A3, TSPAN7, MT-ND1, CYP4X1, ATG9A, ALDH8A1, ZCCHC12, TM9SF1, KIT, GLMP, MT-ND3, PODXL2,
FLT1, MTRNR2L12, SLC12A6, NEIL1, SLC2A1, ST7, MT-ND4, FNBP4, LRRC3, TMEM198B, ARL17A, FITM2, MT-ND6, TRPC1, LGALS3BP, RET, ENPP2, PAM, LPCAT4, SEMA4F, CLK1, UPK3BL1, TCTN2, CLSTN3, RAVER2,
GLA, ASIC1, DPAGT1, DELE1, SLC27A3, NADSYN1, BMP6, IGFBP5, B4GALNT4, NDRG1, NPDC1, PCYOX1, TUBGCP4, PLA2G15, MAGED4, ITPR2, TSPAN31, CLUHP3, UBE4A, TAP2, ADCY6, PNISR, DHCR7, MFSD11, L3HYPDH,
SLC25A27, APMAP, RETSAT, MT-ND5, TFRC, BAHCC1, NRXN3, SRSF5, ZNF83, BTD, POR, AL589743.1, DHCR24, PPFIA4, NSUN5P2, TNC, GLT8D1, PTPRS, INSIG1, COL14A1, TIMP2, SEMA3F, ERMP1, B4GAT1, SLC8B1
